# Perturb_16516_KD_Pou2f3_SRP343255

Organism: Homo sapiens
Source: Harmonizome dataset PerturbAtlas Signatures of Differentially Expressed Genes for Gene Perturbations
Set type: gene perturbation
Association: gene-gene perturbation associations by differential expression of gene A following perturbation of gene B
Measurement: gene expression by RNA-seq

KD perturbation targeting Pou2f3 in small cell lung cancer tuft variant NCIH1048 cell line (Study accession: SRP343255) (PerturbAtlas)

Increased expression (100):
- SPNS2 (SPNS lysolipid transporter 2, sphingosine-1-phosphate)
- KRT19 (keratin 19)
- KRT13 (keratin 13)
- KRT15 (keratin 15)
- GRHL3 (grainyhead like transcription factor 3)
- ELF3 (E74 like ETS transcription factor 3)
- EDIL3 (EGF like and discoidin domains 3)
- KRT8 (keratin 8)
- HPGD (15-hydroxyprostaglandin dehydrogenase)
- KRT5 (keratin 5)
- SULF2 (sulfatase 2)
- IGFBP5 (insulin like growth factor binding protein 5)
- BMF (Bcl2 modifying factor)
- VTCN1 (V-set domain containing T cell activation inhibitor 1)
- PLK2 (polo like kinase 2)
- TNS3 (tensin 3)
- PRSS23 (serine protease 23)
- NPR3 (natriuretic peptide receptor 3)
- WNT5A (Wnt family member 5A)
- PLPP3 (phospholipid phosphatase 3)
- NELL1 (neural EGFL like 1)
- GPNMB (glycoprotein nmb)
- KRT28 (keratin 28)
- AQP1 (aquaporin 1 (Colton blood group))
- HS3ST3B1 (heparan sulfate-glucosamine 3-sulfotransferase 3B1)
- IGFBP3 (insulin like growth factor binding protein 3)
- ZNF703 (zinc finger protein 703)
- KRT9 (keratin 9)
- COL17A1 (collagen type XVII alpha 1 chain)
- PIK3R1 (phosphoinositide-3-kinase regulatory subunit 1)
- MAF (MAF bZIP transcription factor)
- CD44 (CD44 molecule (IN blood group))
- HES1 (hes family bHLH transcription factor 1)
- MGP (matrix Gla protein)
- BOC (BOC cell adhesion associated, oncogene regulated)
- MYOF (myoferlin)
- CYP4X1 (cytochrome P450 family 4 subfamily X member 1)
- PRAG1 (PEAK1 related, kinase-activating pseudokinase 1)
- LIPG (lipase G, endothelial type)
- CEBPB (CCAAT enhancer binding protein beta)
- TSKU (tsukushi, small leucine rich proteoglycan)
- POF1B (POF1B actin binding protein)
- CXCR4 (C-X-C motif chemokine receptor 4)
- PLXNA2 (plexin A2)
- MLF2 (myeloid leukemia factor 2)
- KRT18 (keratin 18)
- PCDH7 (protocadherin 7)
- HAPLN1 (hyaluronan and proteoglycan link protein 1)
- NECTIN4 (nectin cell adhesion molecule 4)
- PTHLH (parathyroid hormone like hormone)
- CRIM1 (cysteine rich transmembrane BMP regulator 1)
- KRT1 (keratin 1)
- KLF5 (KLF transcription factor 5)
- CDH2 (cadherin 2)
- THSD4 (thrombospondin type 1 domain containing 4)
- PLAU (plasminogen activator, urokinase)
- STAC2 (SH3 and cysteine rich domain 2)
- DLX3 (distal-less homeobox 3)
- CDC42EP4 (CDC42 effector protein 4)
- VAV3 (vav guanine nucleotide exchange factor 3)
- SEMA3C (semaphorin 3C)
- IGFBP7 (insulin like growth factor binding protein 7)
- FOSL2 (FOS like 2, AP-1 transcription factor subunit)
- PRNP (prion protein (Kanno blood group))
- WNT6 (Wnt family member 6)
- FZD4 (frizzled class receptor 4)
- STON2 (stonin 2)
- FGFR2 (fibroblast growth factor receptor 2)
- FRMD6 (FERM domain containing 6)
- SAT1 (spermidine/spermine N1-acetyltransferase 1)
- ZBTB7C (zinc finger and BTB domain containing 7C)
- PTCH1 (patched 1)
- SLC25A16 (solute carrier family 25 member 16)
- SERINC5 (serine incorporator 5)
- LYPD1 (LY6/PLAUR domain containing 1)
- SIPA1L2 (signal induced proliferation associated 1 like 2)
- PERP (p53 apoptosis effector related to PMP22)
- CD24 (CD24 molecule)
- FOXQ1 (forkhead box Q1)
- KRT17 (keratin 17)
- ID2 (inhibitor of DNA binding 2)
- KRT16 (keratin 16)
- PTPRK (protein tyrosine phosphatase receptor type K)
- COL12A1 (collagen type XII alpha 1 chain)
- PTPRU (protein tyrosine phosphatase receptor type U)
- PELI2 (pellino E3 ubiquitin protein ligase family member 2)
- NTNG1 (netrin G1)
- MCC (MCC regulator of Wnt signaling pathway)
- YAP1 (Yes1 associated transcriptional regulator)
- TMTC1 (transmembrane O-mannosyltransferase targeting cadherins 1)
- ANXA2 (annexin A2)
- FBLN1 (fibulin 1)
- CDH1 (cadherin 1)
- ADGRF5 (adhesion G protein-coupled receptor F5)
- HR (HR lysine demethylase and nuclear receptor corepressor)
- RHOB (ras homolog family member B)
- DDIT4 (DNA damage inducible transcript 4)
- IFI16 (interferon gamma inducible protein 16)
- CDKN1A (cyclin dependent kinase inhibitor 1A)
- ACSS1 (acyl-CoA synthetase short chain family member 1)

Decreased expression (100):
- IRAG2 (inositol 1,4,5-triphosphate receptor associated 2)
- FOXI1 (forkhead box I1)
- HEPACAM2 (HEPACAM family member 2)
- BMP2 (bone morphogenetic protein 2)
- DPYSL3 (dihydropyrimidinase like 3)
- PLXNC1 (plexin C1)
- MAN1A1 (mannosidase alpha class 1A member 1)
- RGS13 (regulator of G protein signaling 13)
- FGF7 (fibroblast growth factor 7)
- TAMALIN (trafficking regulator and scaffold protein tamalin)
- GFI1B (growth factor independent 1B transcriptional repressor)
- PSD2 (pleckstrin and Sec7 domain containing 2)
- GALNT14 (polypeptide N-acetylgalactosaminyltransferase 14)
- PLA2G4A (phospholipase A2 group IVA)
- PLA2G4D (phospholipase A2 group IVD)
- ETV4 (ETS variant transcription factor 4)
- CLSTN2 (calsyntenin 2)
- CCM2L (CCM2 like scaffold protein)
- MME (membrane metalloendopeptidase)
- KCNQ3 (potassium voltage-gated channel subfamily Q member 3)
- BATF3 (basic leucine zipper ATF-like transcription factor 3)
- ALOX5 (arachidonate 5-lipoxygenase)
- UBE2QL1 (ubiquitin conjugating enzyme E2 QL1)
- POU2F3 (POU class 2 homeobox 3)
- CDH22 (cadherin 22)
- IDO1 (indoleamine 2,3-dioxygenase 1)
- C5orf58 (chromosome 5 open reading frame 58)
- CRYM (crystallin mu)
- PLPPR4 (phospholipid phosphatase related 4)
- RNMT (RNA guanine-7 methyltransferase)
- AVIL (advillin)
- ENPP2 (ectonucleotide pyrophosphatase/phosphodiesterase 2)
- PDZRN3 (PDZ domain containing ring finger 3)
- RGS21 (regulator of G protein signaling 21)
- RNF144B (ring finger protein 144B)
- POU2AF2 (POU class 2 homeobox associating factor 2)
- ZMIZ1 (zinc finger MIZ-type containing 1)
- SKAP2 (src kinase associated phosphoprotein 2)
- PALMD (palmdelphin)
- ST18 (ST18 C2H2C-type zinc finger transcription factor)
- LCP2 (lymphocyte cytosolic protein 2)
- MAP2 (microtubule associated protein 2)
- MSTN (myostatin)
- COL2A1 (collagen type II alpha 1 chain)
- PFKFB3 (6-phosphofructo-2-kinase/fructose-2,6-biphosphatase 3)
- ITPRID1 (ITPR interacting domain containing 1)
- B4GALNT2 (beta-1,4-N-acetyl-galactosaminyltransferase 2 (SID blood group))
- TRIM58 (tripartite motif containing 58)
- PTPRT (protein tyrosine phosphatase receptor type T)
- PROX1 (prospero homeobox 1)
- NR2F1 (nuclear receptor subfamily 2 group F member 1)
- CNKSR3 (CNKSR family member 3)
- DCHS2 (dachsous cadherin-related 2)
- RORB (RAR related orphan receptor B)
- B3GALT1 (beta-1,3-galactosyltransferase 1)
- PTPN18 (protein tyrosine phosphatase non-receptor type 18)
- OTX2 (orthodenticle homeobox 2)
- IPO4 (importin 4)
- NREP (neuronal regeneration related protein)
- DLG2 (discs large MAGUK scaffold protein 2)
- PCDH19 (protocadherin 19)
- PPFIA4 (PPFI scaffold protein A4)
- LOX (lysyl oxidase)
- PIK3C2B (phosphatidylinositol-4-phosphate 3-kinase catalytic subunit type 2 beta)
- PIR (pirin)
- ADGRB2 (adhesion G protein-coupled receptor B2)
- CCDC50 (coiled-coil domain containing 50)
- BMX (BMX non-receptor tyrosine kinase)
- INSM1 (INSM transcriptional repressor 1)
- CHST9 (carbohydrate sulfotransferase 9)
- AASS (aminoadipate-semialdehyde synthase)
- GRM4 (glutamate metabotropic receptor 4)
- SLC22A23 (solute carrier family 22 member 23)
- DUSP4 (dual specificity phosphatase 4)
- CLIC5 (CLIC family member 5)
- SRCIN1 (SRC kinase signaling inhibitor 1)
- APBB2 (amyloid beta precursor protein binding family B member 2)
- TSC1 (TSC complex subunit 1)
- EPHA3 (EPH receptor A3)
- PIK3R5 (phosphoinositide-3-kinase regulatory subunit 5)
- LMO2 (LIM domain only 2)
- ATG9B (autophagy related 9B)
- STC2 (stanniocalcin 2)
- ADAMTS1 (ADAM metallopeptidase with thrombospondin type 1 motif 1)
- LRAT (lecithin retinol acyltransferase)
- DCLK2 (doublecortin like kinase 2)
- SERTAD4 (SERTA domain containing 4)
- SOX9 (SRY-box transcription factor 9)
- PHOSPHO1 (phosphoethanolamine/phosphocholine phosphatase 1)
- MTSS1 (MTSS I-BAR domain containing 1)
- EFNB2 (ephrin B2)
- ACADSB (acyl-CoA dehydrogenase short/branched chain)
- NCAM1 (neural cell adhesion molecule 1)
- EGFR (epidermal growth factor receptor)
- ONECUT2 (one cut homeobox 2)
- PDK1 (pyruvate dehydrogenase kinase 1)
- GRIK2 (glutamate ionotropic receptor kainate type subunit 2)
- ANKS1B (ankyrin repeat and sterile alpha motif domain containing 1B)
- TNIK (TRAF2 and NCK interacting kinase)
- SLCO5A1 (solute carrier organic anion transporter family member 5A1)
